Organism: Homo sapiens
Source: Harmonizome dataset Carcinogenome Chemical Perturbation Carcinogenicity Signatures
Set type: small molecule perturbation
Association: gene-small molecule perturbation associations by differential expression of gene following small molecule perturbation
Measurement: gene expression by L1000 assay

Increased expression (25):
- STIMATE (STIM activating enhancer)
- RELB (RELB proto-oncogene, NF-kB subunit)
- GPER1 (G protein-coupled estrogen receptor 1)
- TBPL1 (TATA-box binding protein like 1)
- INPP4B (inositol polyphosphate-4-phosphatase type II B)
- NOSIP (nitric oxide synthase interacting protein)
- ADGRE5 (adhesion G protein-coupled receptor E5)
- HERC6 (HECT and RLD domain containing E3 ubiquitin protein ligase family member 6)
- NR3C1 (nuclear receptor subfamily 3 group C member 1)
- SYNE2 (spectrin repeat containing nuclear envelope protein 2)
- SRC (SRC proto-oncogene, non-receptor tyrosine kinase)
- P4HTM (prolyl 4-hydroxylase, transmembrane)
- PPP1R13B (protein phosphatase 1 regulatory subunit 13B)
- NOTCH1 (notch receptor 1)
- MLLT11 (MLLT11 transcription factor 7 cofactor)
- SNAP25 (synaptosome associated protein 25)
- CHN1 (chimerin 1)
- IKBKE (inhibitor of nuclear factor kappa B kinase subunit epsilon)
- KCNK1 (potassium two pore domain channel subfamily K member 1)
- EPHA3 (EPH receptor A3)
- JADE2 (jade family PHD finger 2)
- CSK (C-terminal Src kinase)
- C2CD2 (C2 calcium dependent domain containing 2)
- E2F2 (E2F transcription factor 2)
- IKZF1 (IKAROS family zinc finger 1)

Decreased expression (20):
- HMGCS1 (3-hydroxy-3-methylglutaryl-CoA synthase 1)
- DNAJA3 (DnaJ heat shock protein family (Hsp40) member A3)
- HACD3 (3-hydroxyacyl-CoA dehydratase 3)
- PPP2R3C (protein phosphatase 2 regulatory subunit B''gamma)
- C2CD5 (C2 calcium dependent domain containing 5)
- LDHD (lactate dehydrogenase D)
- ZDHHC6 (zDHHC palmitoyltransferase 6)
- PCNA (proliferating cell nuclear antigen)
- ADI1 (acireductone dioxygenase 1)
- THAP11 (THAP domain containing 11)
- MRPS2 (mitochondrial ribosomal protein S2)
- CCNB1 (cyclin B1)
- FAIM (Fas apoptotic inhibitory molecule)
- FGFR4 (fibroblast growth factor receptor 4)
- LOC124907782 (dual specificity protein phosphatase 22)
- ABL1 (ABL proto-oncogene 1, non-receptor tyrosine kinase)
- TARBP1 (tRNA guanosine 2 -O-methyltransferase TARBP1)
- ERBB2 (erb-b2 receptor tyrosine kinase 2)
- MSMO1 (methylsterol monooxygenase 1)
- EGF (epidermal growth factor)

Gene set: CRCGN012_HEPG2_24H:B09
coumarin 10.15 um perturbation at 24 h in HEPG2 (Carcinogenome)
